Organism: Homo sapiens
Source: Enrichr library LINCS L1000 Chem Pert
Set type: genes differentially expressed after treatment with a drug or compound
Resource: https://clue.io/

Up-regulated or higher (89):
- GLRX (glutaredoxin)
- GDF15 (growth differentiation factor 15)
- MID1IP1 (MID1 interacting protein 1)
- CADM1 (cell adhesion molecule 1)
- IL1B (interleukin 1 beta)
- TNFRSF11B (TNF receptor superfamily member 11b)
- SARS1 (seryl-tRNA synthetase 1)
- PSAT1 (phosphoserine aminotransferase 1)
- SHMT2 (serine hydroxymethyltransferase 2)
- SQSTM1 (sequestosome 1)
- ATF3 (activating transcription factor 3)
- CTH (cystathionine gamma-lyase)
- WDR45 (WD repeat domain 45)
- ATF4 (activating transcription factor 4)
- GRB10 (growth factor receptor bound protein 10)
- TRIB3 (tribbles pseudokinase 3)
- INHBA (inhibin subunit beta A)
- EMX2 (empty spiracles homeobox 2)
- SPON2 (spondin 2)
- TSC22D3 (TSC22 domain family member 3)
- GADD45A (growth arrest and DNA damage inducible alpha)
- WARS1 (tryptophanyl-tRNA synthetase 1)
- EIF4EBP1 (eukaryotic translation initiation factor 4E binding protein 1)
- REG1A (regenerating family member 1 alpha)
- CBS (cystathionine beta-synthase)
- ALDH2 (aldehyde dehydrogenase 2 family member)
- G0S2 (G0/G1 switch 2)
- XPOT (exportin for tRNA)
- MAFB (MAF bZIP transcription factor B)
- MAP1B (microtubule associated protein 1B)
- MME (membrane metalloendopeptidase)
- CCDC92 (coiled-coil domain containing 92)
- DIO1 (iodothyronine deiodinase 1)
- EPRS1 (glutamyl-prolyl-tRNA synthetase 1)
- ALDOC (aldolase, fructose-bisphosphate C)
- HERPUD1 (homocysteine inducible ER protein with ubiquitin like domain 1)
- CARS1 (cysteinyl-tRNA synthetase 1)
- TUBB6 (tubulin beta 6 class V)
- VAT1 (vesicle amine transport 1)
- ACAT2 (acetyl-CoA acetyltransferase 2)
- MTHFD2 (methylenetetrahydrofolate dehydrogenase (NADP+ dependent) 2, methenyltetrahydrofolate cyclohydrolase)
- SQLE (squalene epoxidase)
- MFAP5 (microfibril associated protein 5)
- PRR15L (proline rich 15 like)
- SLC7A11 (solute carrier family 7 member 11)
- LAMA3 (laminin subunit alpha 3)
- BEX1 (brain expressed X-linked 1)
- AGT (angiotensinogen)
- RNF128 (ring finger protein 128)
- PHGDH (phosphoglycerate dehydrogenase)
- FHL1 (four and a half LIM domains 1)
- JAG1 (jagged canonical Notch ligand 1)
- HMGCS1 (3-hydroxy-3-methylglutaryl-CoA synthase 1)
- GARS1 (glycyl-tRNA synthetase 1)
- PTX3 (pentraxin 3)
- PRUNE2 (prune homolog 2 with BCH domain)
- YARS1 (tyrosyl-tRNA synthetase 1)
- NUPR1 (nuclear protein 1, transcriptional regulator)
- ASNS (asparagine synthetase (glutamine-hydrolyzing))
- PYCR1 (pyrroline-5-carboxylate reductase 1)
- MXI1 (MAX interactor 1, dimerization protein)
- DUSP22 (dual specificity phosphatase 22)
- CD55 (CD55 molecule (Cromer blood group))
- ID4 (inhibitor of DNA binding 4)
- IGF2BP2 (insulin like growth factor 2 mRNA binding protein 2)
- ASS1 (argininosuccinate synthase 1)
- ALOX5 (arachidonate 5-lipoxygenase)
- RAB11FIP1 (RAB11 family interacting protein 1)
- ALDOB (aldolase, fructose-bisphosphate B)
- NAMPT (nicotinamide phosphoribosyltransferase)
- PCK2 (phosphoenolpyruvate carboxykinase 2, mitochondrial)
- VEGFA (vascular endothelial growth factor A)
- CST1 (cystatin SN)
- FYN (FYN proto-oncogene, Src family tyrosine kinase)
- MAP1LC3B (microtubule associated protein 1 light chain 3 beta)
- DDIT3 (DNA damage inducible transcript 3)
- MARS1 (methionyl-tRNA synthetase 1)
- ARHGEF2 (Rho/Rac guanine nucleotide exchange factor 2)
- SLC7A7 (solute carrier family 7 member 7)
- WIPI1 (WD repeat domain, phosphoinositide interacting 1)
- PCSK1N (proprotein convertase subtilisin/kexin type 1 inhibitor)
- TARS1 (threonyl-tRNA synthetase 1)
- NIBAN1 (niban apoptosis regulator 1)
- STC2 (stanniocalcin 2)
- ABHD4 (abhydrolase domain containing 4, N-acyl phospholipase B)
- ACLY (ATP citrate lyase)
- RAB2A (RAB2A, member RAS oncogene family)
- IL1A (interleukin 1 alpha)
- IGF2R (insulin like growth factor 2 receptor)

Down-regulated or lower (48):
- GABRE (gamma-aminobutyric acid type A receptor subunit epsilon)
- KIF20A (kinesin family member 20A)
- TNC (tenascin C)
- TRMT5 (tRNA methyltransferase 5)
- PCNA (proliferating cell nuclear antigen)
- CKS2 (CDC28 protein kinase regulatory subunit 2)
- HSPB1 (heat shock protein family B (small) member 1)
- NEK2 (NIMA related kinase 2)
- EFEMP1 (EGF-like fibulin extracellular matrix protein 1)
- SLC16A3 (solute carrier family 16 member 3)
- PDE4B (phosphodiesterase 4B)
- LMNB1 (lamin B1)
- POLR2L (RNA polymerase II, I and III subunit L)
- POSTN (periostin)
- TMT1A (thiol methyltransferase 1A)
- FGFR3 (fibroblast growth factor receptor 3)
- S100A8 (S100 calcium binding protein A8)
- IGSF3 (immunoglobulin superfamily member 3)
- TFRC (transferrin receptor)
- FAM3C (FAM3 metabolism regulating signaling molecule C)
- SPARC (secreted protein acidic and cysteine rich)
- PCLAF (PCNA clamp associated factor)
- S100A9 (S100 calcium binding protein A9)
- PLK1 (polo like kinase 1)
- KRT15 (keratin 15)
- CSGALNACT1 (chondroitin sulfate N-acetylgalactosaminyltransferase 1)
- CLU (clusterin)
- STMN1 (stathmin 1)
- CALR (calreticulin)
- BIRC5 (baculoviral IAP repeat containing 5)
- H2AX (H2A.X variant histone)
- PSRC1 (proline and serine rich coiled-coil 1)
- CCNB1 (cyclin B1)
- ALDH7A1 (aldehyde dehydrogenase 7 family member A1)
- H2BC12L (H2B clustered histone 12 like)
- ASPM (assembly factor for spindle microtubules)
- CA12 (carbonic anhydrase 12)
- KIF14 (kinesin family member 14)
- PAK6 (p21 (RAC1) activated kinase 6)
- CBR3 (carbonyl reductase 3)
- GATA3 (GATA binding protein 3)
- RRM2 (ribonucleotide reductase regulatory subunit M2)
- UBE2S (ubiquitin conjugating enzyme E2 S)
- PRC1 (protein regulator of cytokinesis 1)
- CRYBG1 (crystallin beta-gamma domain containing 1)
- CDK1 (cyclin dependent kinase 1)
- ADI1 (acireductone dioxygenase 1)
- CCNA2 (cyclin A2)

Gene list: LJP006 HME1 24H-PD-173074-10
